# CPC008 HCC515 6H-ncgc00182393-01-10.0

Organism: Homo sapiens
Source: Enrichr library LINCS L1000 Chem Pert
Set type: genes differentially expressed after treatment with a drug or compound
Resource: https://clue.io/

Up-regulated or higher (155):
HNF4G, IRS4, HLTF, LIMK1, ADARB1, ANKRD12, AKR1B1, FKBP1A, KHSRP, REEP4, DTNA, HIGD1B, AKAP8L, MELK, ARHGAP12, ASRGL1, RAB3GAP1, TCF12, CYLD, ALDOB, ERLIN1, RITA1, NPEPL1, CPD, NREP,
DDX28, FAM30A, GMPPA, LAMB4, KIAA0485, WSB2, PDIA3, UTP14A, WNT7A, IL27RA, PPAN, TBC1D1, TJAP1, GOLGA2, ACTG1, NR0B2, C21orf91, FBXO11, BSPRY, C5, BCL7C, EDA2R, IGHM, KIAA0753, MARS1,
CCKAR, CENPC, GPC4, STIMATE, BRD3OS, TAF4, RBM48, AURKA, EML3, PMS2P5, ACD, HSPH1, ZNF586, GLRA3, AASS, HSP90B1, HTR5A, CFAP68, UBE2C, GTPBP8, MAPRE3, HAVCR1, RRP1B, CEP76, NUP214,
RREB1, FAM131B, CRBN, KIRREL1, EP300, ERG, ANKRA2, CCL25, GJB3, PHGDH, UBQLN2, ITGA8, TGFB2, CD81, MLEC, ARHGEF3, AP2S1, NRXN2, NR0B1, TWF2, CCDC25, SH3BP5, AKAP13, WASHC3, CNGB3,
RFC5, SOX11, ANXA7, A4GALT, CDC40, FOXM1, CDHR1, ITGA4, REEP5, HEMK1, APOE, KNL1, UBE3B, PTK2B, AQP1, HADHA, HNRNPA3, PRX, INF2, CLN3, CNMD, SLC27A3, ISOC1, MPC2, DICER1,
ANP32A, FNBP1, HSPG2, LMO4, CDH3, ATG4B, KBTBD2, DVL1, CPSF4, GPC1, AKAP9, RPA1, ING1, ANXA2P1, GAPDH, CALM3, CHAF1B, PKLR, POLG2, FOXC2, CCHCR1, ZNF512B, PWP1, ANXA2P2, HLF,
JUN, IGF1R, RGS5, CD44, ARHGEF6

Down-regulated or lower (113):
DCAF8, LIPA, ASGR2, STAT5B, IDH2, HROB, NFX1, PSME2, DCPS, ADCK2, ACRV1, AMACR, ATF4, OXA1L, FAM50A, BHLHE40, ELK1, CACNA1I, HESX1, CCDC40, EPB41L1, CALU, AGPAT1, BRAP, RXYLT1,
SKIC2, CAPNS1, CNN3, DAXX, ADGRE5, CNOT6, ADCY2, XBP1, CYP2A6, CALD1, ZNF274, BLNK, ETV5, ZYX, CPNE6, ANAPC5, ETF1, CLN3, CTTN, ERG, CHN2, DLGAP1, ESS2, ELP5, CCDC33,
AMDHD2, ARF1, CNOT4, CASP3, ASMT, ADK, CRYZ, ALPL, ADAMTS7, SPAG7, EGFR, ARHGAP25, ARTN, APOOL, ZSCAN12, CARMIL1, AURKA, RRN3, BAD, HPCAL4, DDX17, JMJD6, SKP1, PIK3R4, CCL5,
ESRP2, CADM4, SGF29, PPP1R17, CAPRIN1, FBXO38, GRK3, EID1, BLOC1S1, ADCY3, OXCT1, ATP2B1, LPGAT1, CNIH1, PLEKHH3, COPB2, PCM1, NRIP3, BRD4, B4GALT1, ACAT1, HOOK1, ANKRD2, UTP25, GPAA1,
ACOT7, CAMK2A, DTX2P1-UPK3BP1-PMS2P11, AOAH, CACNB1, LSR, DCP1A, ZSCAN16, MIR9-1HG, HBS1L, MBNL1, CHRNG, EHMT1
